Organism: Homo sapiens
Source: Harmonizome dataset CMAP Signatures of Differentially Expressed Genes for Small Molecules
Set type: small molecule perturbation
Association: gene-small molecule associations by differential expression of gene following small molecule perturbation
Measurement: gene expression by microarray

Increased expression (97):
- USP2 (ubiquitin specific peptidase 2)
- BMP2K (BMP2 inducible kinase)
- ARC (activity regulated cytoskeleton associated protein)
- PGR (progesterone receptor)
- PLCE1 (phospholipase C epsilon 1)
- MORC1 (MORC family CW-type zinc finger 1)
- GZMK (granzyme K)
- RNF126P1 (ring finger protein 126 pseudogene 1)
- PDE4DIP (phosphodiesterase 4D interacting protein)
- VAV2 (vav guanine nucleotide exchange factor 2)
- ACAN (aggrecan)
- KLK2 (kallikrein related peptidase 2)
- ETV7 (ETS variant transcription factor 7)
- APLP1 (amyloid beta precursor like protein 1)
- SHOX2 (SHOX homeobox 2)
- CXCR6 (C-X-C motif chemokine receptor 6)
- CYP2A7 (cytochrome P450 family 2 subfamily A member 7)
- GLRA3 (glycine receptor alpha 3)
- AKAP6 (A-kinase anchoring protein 6)
- GPR75 (G protein-coupled receptor 75)
- KIT (KIT proto-oncogene, receptor tyrosine kinase)
- IL1RAPL2 (interleukin 1 receptor accessory protein like 2)
- MAPK8IP3 (mitogen-activated protein kinase 8 interacting protein 3)
- JCAD (junctional cadherin 5 associated)
- BMP1 (bone morphogenetic protein 1)
- LCOR (ligand dependent nuclear receptor corepressor)
- CYP2A6 (cytochrome P450 family 2 subfamily A member 6)
- AQP3 (aquaporin 3 (Gill blood group))
- PTCRA (pre T cell antigen receptor alpha)
- CYP4F2 (cytochrome P450 family 4 subfamily F member 2)
- SLC28A3 (solute carrier family 28 member 3)
- RREB1 (ras responsive element binding protein 1)
- CACNB1 (calcium voltage-gated channel auxiliary subunit beta 1)
- MED18 (mediator complex subunit 18)
- PSD3 (pleckstrin and Sec7 domain containing 3)
- SEZ6L (seizure related 6 homolog like)
- SYT2 (synaptotagmin 2)
- PFKFB2 (6-phosphofructo-2-kinase/fructose-2,6-biphosphatase 2)
- ADAM12 (ADAM metallopeptidase domain 12)
- PTPN1 (protein tyrosine phosphatase non-receptor type 1)
- PLK3 (polo like kinase 3)
- ATP2B2 (ATPase plasma membrane Ca2+ transporting 2)
- TRMT9B (tRNA methyltransferase 9B (putative))
- KRT19P2 (keratin 19 pseudogene 2)
- BCL6 (BCL6 transcription repressor)
- VCAN (versican)
- NEU3 (neuraminidase 3)
- IL1RN (interleukin 1 receptor antagonist)
- PRKDC (protein kinase, DNA-activated, catalytic subunit)
- MTSS2 (MTSS I-BAR domain containing 2)
- TCP11L1 (t-complex 11 like 1)
- CARD9 (caspase recruitment domain family member 9)
- TRIM29 (tripartite motif containing 29)
- LAMC2 (laminin subunit gamma 2)
- CFHR4 (complement factor H related 4)
- AHNAK (AHNAK nucleoprotein)
- RIN3 (Ras and Rab interactor 3)
- ARHGAP35 (Rho GTPase activating protein 35)
- NEK1 (NIMA related kinase 1)
- SNED1 (sushi, nidogen and EGF like domains 1)
- ITGB5 (integrin subunit beta 5)
- SPON1 (spondin 1)
- LYZ (lysozyme)
- RGS14 (regulator of G protein signaling 14)
- ANP32A-IT1 (ANP32A intronic transcript 1)
- ARPIN (actin related protein 2/3 complex inhibitor)
- STUM (stum, mechanosensory transduction mediator homolog)
- SCD5 (stearoyl-CoA desaturase 5)
- CD74 (CD74 molecule)
- PDLIM4 (PDZ and LIM domain 4)
- SGCD (sarcoglycan delta)
- ACKR5 (atypical chemokine receptor 5)
- ATN1 (atrophin 1)
- ALOX15B (arachidonate 15-lipoxygenase type B)
- YOD1 (YOD1 deubiquitinase)
- PCDH12 (protocadherin 12)
- JMJD6 (jumonji domain containing 6, arginine demethylase and lysine hydroxylase)
- SLC2A5 (solute carrier family 2 member 5)
- CEBPD (CCAAT enhancer binding protein delta)
- ADAMTS5 (ADAM metallopeptidase with thrombospondin type 1 motif 5)
- GGT1 (gamma-glutamyltransferase 1)
- SEMA6B (semaphorin 6B)
- LMNA (lamin A/C)
- NRP2 (neuropilin 2)
- SLC12A4 (solute carrier family 12 member 4)
- CRTAC1 (cartilage acidic protein 1)
- SUZ12P1 (SUZ12 pseudogene 1)
- SRGN (serglycin)
- ACTC1 (actin alpha cardiac muscle 1)
- GABRB2 (gamma-aminobutyric acid type A receptor subunit beta2)
- TRPV6 (transient receptor potential cation channel subfamily V member 6)
- GPR162 (G protein-coupled receptor 162)
- PAX5 (paired box 5)
- TNFRSF13B (TNF receptor superfamily member 13B)
- PRB3 (proline rich protein BstNI subfamily 3)
- PI4K2A (phosphatidylinositol 4-kinase type 2 alpha)
- OMG (oligodendrocyte myelin glycoprotein)

Decreased expression (96):
GFI1, NME5, SYNC, LRRC8E, MCOLN1, BGLAP, ZDHHC18, ZNF552, DDX54, MBNL3, STRN, SLC30A3, CRY2, RASSF2, BORA, CBL, CES3, C3, R3HCC1L, MPDU1, ATAT1, C14orf93, NPM3, B3GNT4, ARMCX2,
CCDC25, GPATCH2L, TAF15, PC, MYO1E, TOP3B, METTL16, KIAA0319L, SPINK4, KAT2A, B3GNT2, OPA3, SLC67A1-AS, CEP85, FADS2, ASAP1, PCDHA6, CCDC121, LIF, DDX51, PITX2, PRDM16, SCYL2, GRAMD2B, TRABD,
TRIM66, SAYSD1, EPB41L5, NFKBIL1, MED24, RAI14, ZW10, ZNF510, TBC1D2, PLD3, HOXC8, OTUD3, CUZD1, GPR21, BFSP1, IPO8, STIM1, TBX19, H2AC18, HMGB3P1, ZNF226, DNMT3A, PRRG1, APOLD1, CLDN1,
STMN3, TCTA, ZNF37BP, ARHGDIB, LRIG1, PAIP2B, HOXA4, RFPL1S, DEAF1, ZNF324, SLC27A6, B3GNT3, CRIP1, H1-0, ALS2CL, GNG13, BEGAIN, TPST1, CD302, FKBP10, ZNF280D

Gene list: nifenazone-2285
